YES1 knockdown 96h HA1E
Homo sapiens, Enrichr library L1000 Kinase and GPCR Perturbations

Set type: genes differentially expressed after knockdown, knockout, mutation or overexpression of the named gene
Resource: https://clue.io/

Up-regulated or higher (300):
ACTL7B, ADAM18, ADARB1, ADGRB2, ADGRB3, ADM, ADPRM, ADRA1A, ADRA1B, AGAP2, ALX4, AMELX, ANKRD36BP2, ANKS1B, AP4E1, ARHGAP6, ASB4, ASMTL-AS1, ATAD5, ATP2A1, ATP2B3, ATXN3L, AVPR2, BCL2, BMPR2,
BPNT1, BTF3P11, BTN2A3P, C2CD3, C5, CACNA1G, CAMK2B, CAPN5, CASP5, CCL27, CCL8, CCT8L2, CD55, CDC34, CDH12, CDH8, CEBPE, CERNA1, CFAP43, CFAP46, CFAP68, CHEK2, CHRNA2, CNGB1, CNTNAP3B,
CR1, CRX, CRYBA2, CTAGE1, CTCF, CTRL, CYP1B1, DCAF17, DCLK2, DDA1, DELEC1, DGCR6L, DKFZP434C153, DLGAP1, DLGAP2, DNAJC28, DPP8, DRD3, EFNB1, ELOA2, ENTREP1, ESRP1, ESRRG, EXO5, EXOSC4,
F2RL3, FAM135A, FBXO4, FCGR1A, FIG4, FLJ11292, FOXN3-AS2, FSCN2, FUT5, FZD3, FZD5, GAP43, GAPDH, GATA3, GDF9, GFM1, GHRH, GIP, GIT2, GLRA3, GMPS, GNGT1, GOLGA6A, GP6, GPER1,
GPR45, GSDMB, GTPBP10, H2AC18, H2BC15, H4C13, HCG4B, HCG9, HCN2, HCN4, HES2, HEXA-AS1, HILPDA, HNRNPA3P1, HPS1, HRH4, HTR2C, ICE2, IFNW1, IFT54, IKZF1, IL17A, IMPG1, IQCH, JHY,
JPH3, KAT7, KAT8, KCNH1, KCNK10, KCNK13, KCNK2, KCNV2, KIAA0513, KIF22, KLF12, KLF17P1, KLHL9, KNL1, KNOP1, KPNA5, KRT19P2, LAMB4, LANCL2, LARP7, LATS1, LCOR, LINC00588, LMAN1L, LOC1720,
LOC57399, LPAL2, LRP1B, LUZP1, LUZP2, MAGEC3, MAP7, MAPK9, MAPKAPK5-AS1, MASP2, MATN1, MGC13053, MGC4859, MID1IP1, MMP15, MORC1, MRAS, MSI1, MSTN, MYCN, MYH15, MYO7B, MZF1, NAIP, NEURL1,
NOX3, NPY6RP, NR2E3, NUP50, OR1A2, OR2B2, OR2H2, OR2W1, OR3A2, OR7A10, OR7E87P, P2RX2, P2RX3, P2RY6, PAX3, PCDH11X, PCDHA2, PCDHB17P, PCDHGA3, PCDHGB6, PDX1, PEX5L, PHC3, PIBF1, PILRA,
PKD1L1-AS1, PLP1, PMS2P4, POU4F3, PPEF1, PPP1R3C, PRDM9, PSG5, PSORS1C1, QTGAL, RAB40A, RAB40AL, RAB9BP1, RAD21L1, RAD52, RADX, RAP2B, RBM17, REL, REPS1, RFPL3S, RMDN3, RNF32, RO60, RPGRIP1,
RRAGB, RUNX3, S100A12, SCAI, SCAND2P, SERPINI1, SH3GLB1, SIRT7, SLC2A11, SLC39A9, SLC6A11, SLCO1A2, SMG7-AS1, SNAP91, SNCG, SNRPN, SOCS3, SOCS7, SOX21, SOX5, SPACA1, SPAM1, SPATA1, SPIDR, SPTB,
STK3, SUV39H2, TAB1, TAC3, TAF1B, TAS2R14, TAS2R4, TBC1D22B, TBR1, TBX1, TBX10, TBX4, TES, TEX12, THAP9, THPO, TIGD6, TMC7, TMEM135, TMEM144, TMOD2, TOPBP1, TREM1, TRIM15, TRIM26,
TRIM45, TRPC5, TSPO2, TTLL5, UCHL5, USP49, VIPR2, WAPL, WARS2, WDR41, XYLB, ZFP2, ZMAT5, ZNF141, ZNF214, ZNF273, ZNF304, ZNF355P, ZNF407, ZNF41, ZNF550, ZNF614, ZNF711, ZNF80, ZXDB

Down-regulated or lower (300):
FSD1 DARS2 SACM1L BECN1 HGSNAT DRD2 TMEM151B KSR1 CAPN10 MT2A MUC3A VOPP1 TRPM3 ECI1 XPNPEP3 MRPL4 CCN1 FTSJ1 EXOSC7 SORT1 ZNF124 TRAF2 UBOX5 TUBB6 ESYT1
VIM PLA2G2E KRT37 MOSPD2 PTPA POLR2L DPH2 RPS13 TMPRSS5 PSMA5 NAA35 RBM28 RPL11 IL17B WAS ZNF91 ZMIZ2 PLA2G2D CRYBG1 MORF4L2 TOR1A KRT23 SLC11A2 COPB2 RPS29
CD9 KCTD2 MCM2 DNM1 SLC9A5 RDH8 NDUFB6 SREBF2 IL17RC KIR2DL1 RPS4X SPON2 BCAS4 MTMR1 PCCA DUSP11 CIAO3 RARB FASTK AQP5 APPL2 H2BC14 POLDIP2 ZBTB7C LOC730227
IMPG2 KLK12 QRICH1 KCNH4 HRC RPS24 CHRNE BRD7P3 PANK3 PIN1P1 AQP6 PFN1 UTP14A CAPZB DHX40 ITCH AMIGO2 PHLDB1 TMF1 CLINT1 C16orf95 CCKAR LIMK1 ING1 NABP2
CMAS SVIL GADD45G RPL27 RPS23 PANK2 ACADVL SBNO1 RPL14 SIM1 TIMELESS TPI1 GPT UTP11 RPS12 TFAP4 MLF2 USP5 ASRGL1 KDM4C ARHGDIB INO80B ATP2C1 CMPK1 SDC4
PDIA6 TTLL4 RPL7A APPBP2 ZWINT RPL9 CRABP1 DLX6 FAIM2 GLT8D1 WNT2B HIF1A SMARCB1 KCNAB2 CDKN2B GOLGA2 ATP5MC3 KRT36 CCN2 CLTB ITGA9 SPHK2 GRM6 HEBP2 FLJ11710
ARIH2 UCP3 RNF38 DNAJB12 DCAF11 HOXB2 MGST3 MYO6 SLC30A5 COQ3 CDKN2A PTGDS SFMBT1 ZHX3 PCDHGA9 RPSA PRKCA RPS3A SERPINH1 SEC24C HOXC11 ADAM9 APOO PAX9 SFRP4
LOC440434 KCTD7 HNF1B BLTP2 RPL17 PRRG2 GCGR CRYGC TELO2 ZNF771 CLUHP3 CASC3 SLURP1 NXN FOXM1 PWP1 ELK4 CD96 PRODH2 FARP1 MED8 PUS7 FXYD6 SLC16A8 KRTAP5-9
MSN GRTP1 CRYBB3 ITGA3 NPY2R NR1I3 RPL30 PFKFB4 PRSS22 NUDT7 GLMN FAM153A OR2F1 CREB5 PCNT CRCP EIF3G SEC31B DZIP3 MRPS11 DKC1 IDH3B DNASE2 RPS15A PNPLA2
PKN2 OR6A2 HAS2 U2AF2 HOXB9 NRDC FGF3 CFL1 HSD17B10 JTB CST8 GSTT1 MYO1C ZDHHC4 F11 CEP250 SCGB2A1 NCLN SAR1A P2RY4 CCSER2 CD63 PKN1 CYP2C19 TRAV8-3
MYO7A EXOSC2 SDHA RBM10 SLC2A6 EMD UBE2D4 SCN5A RPL24 PTMS THOC5 P3H2 SIPA1 FGF6 VWA7 NPAP1 POLQ ZNF783 PHOX2A RAD54L2 PSMB6 PAK4 DDX50 EIF4G2 OPA3
HMGB3P1 PLEKHO1 ARL3 KIF14 PPP1R13B PTMA RPS27 STAMBP SCTR P4HA2 PAGE4 MINAR1 NDE1 NME1 ADAMTSL4 TMEM127 PUF60 GRHPR FGF8 POLL MTNR1B ADAMTS13 PHB2 SLC4A7 TACC1
